Gene set: CPC001 HCC515 24H-vinpocetine-10.0
Species: Homo sapiens
Database: Enrichr library LINCS L1000 Chem Pert
Set type: genes differentially expressed after treatment with a drug or compound
Resource: https://clue.io/

Up-regulated or higher (173):
WSB1, ASPN, PRDM16, MARS1, HLA-DRA, NPRL3, GFUS, GCLC, HNRNPUL2, CAST, KCNA3, ATP6V0A1, STK38, RRN3P1, ITPK1, CD163, CDK7, TSKU, VAMP2, SFRP1, KCNQ2, MOCS2, SAP30, GTPBP8, PCBD1,
FSD1, SERPINB13, ARHGEF4, FZR1, RBKS, NFKBIB, PATJ, IFT122, NCAPD2, RPL3, APMAP, CDH3, WWC2, PAIP1, PRR16, DNM1L, CEP76, KCNK7, CCND2, ATN1, IL6ST, NPAS2, MSX1, IL22RA1, MAPKBP1,
DOCK9, HSPA13, CDKN1B, DENND1B, BRD3OS, TBC1D1, NPHS1, STK17A, LGALS8, NEUROD6, PCNA, MLN, MPP3, PPP1R14B, TAPBPL, COPS8, TG, DTNA, PRPSAP2, NQO2, NUDT18, P2RX1, ATOSB, RTN3, GOLT1B,
TM6SF1, LGR4, TAF6, ITGBL1, CEBPZ, ZNF10, SUB1, ALDOA, OR10J1, POGLUT2, TCF12, HAVCR1, TNFRSF9, LGI2, VEGFA, CXCL2, WDR7, MAGI1, TM4SF1, LONP2, CXCR5, MEAK7, NOX1, SH2D3A, CARS2,
PLPBP, SMPD1, TOMM34, PTPN21, NPM1, PTPRF, ZBTB24, MPRIP, PPIA, SHTN1, PRAF2, AP3S2, PRKX, FGFR4, ITGB5, TBC1D9B, FOXM1, PRDM10, WNT6, ACD, LHCGR, RREB1, CCDC30, ITGA2B, PHKA1,
ZNF33B, DBI, PRX, QKI, EI24, AHCYL2, ITGB1BP1, TAX1BP1, NPM3, IER3, IGHMBP2, ABCB6, MYCBP2, SLC25A4, DNMT1, NTRK2, IGHM, IFT22, PRPF18, FBXO24, PPFIBP2, SYT1, KRT19P2, KBTBD11, TIMP3,
NPR1, ECEL1, SYT11, DEFB1, COPS7B, TCP11L1, BCL7C, YME1L1, CLEC1B, OGT, IL2RB, NRP2, CDC14B, H2BC8, MPZL1, TCP10L3, ZNF329, EPHX2, LMO4, HNRNPR, CPD, TBX10, ITGA4

Down-regulated or lower (95):
- ABCA5 (ATP binding cassette subfamily A member 5)
- ABCA6 (ATP binding cassette subfamily A member 6)
- ADA (adenosine deaminase)
- ADCY2 (adenylate cyclase 2)
- ADD3 (adducin 3)
- ADM (adrenomedullin)
- AKR1C1 (aldo-keto reductase family 1 member C1)
- ALDH6A1 (aldehyde dehydrogenase 6 family member A1)
- AP1M2 (adaptor related protein complex 1 subunit mu 2)
- APOC4 (apolipoprotein C4)
- AQP1 (aquaporin 1 (Colton blood group))
- AQP5 (aquaporin 5)
- ARHGAP15 (Rho GTPase activating protein 15)
- ARHGAP35 (Rho GTPase activating protein 35)
- ASAP3 (ArfGAP with SH3 domain, ankyrin repeat and PH domain 3)
- ASCL3 (achaete-scute family bHLH transcription factor 3)
- ASGR2 (asialoglycoprotein receptor 2)
- ATG9A (autophagy related 9A)
- ATP2C1 (ATPase secretory pathway Ca2+ transporting 1)
- ATP6V0A2 (ATPase H+ transporting V0 subunit a2)
- ATP6V1D (ATPase H+ transporting V1 subunit D)
- ATXN7L1 (ataxin 7 like 1)
- BCAT1 (branched chain amino acid transaminase 1)
- BCLAF1 (BCL2 associated transcription factor 1)
- BLMH (bleomycin hydrolase)
- BRCA2 (BRCA2 DNA repair associated)
- BTC (betacellulin)
- C1orf159 (chromosome 1 open reading frame 159)
- C6orf62 (chromosome 6 open reading frame 62)
- CACNB1 (calcium voltage-gated channel auxiliary subunit beta 1)
- CASP10 (caspase 10)
- CASP2 (caspase 2)
- CBLB (Cbl proto-oncogene B)
- CCDC106 (coiled-coil domain containing 106)
- CCDC33 (coiled-coil domain containing 33)
- CCDC40 (coiled-coil domain 40 molecular ruler complex subunit)
- CCNF (cyclin F)
- CD47 (CD47 molecule)
- CD55 (CD55 molecule (Cromer blood group))
- CD6 (CD6 molecule)
- CD86 (CD86 molecule)
- CD8A (CD8 subunit alpha)
- CDX4 (caudal type homeobox 4)
- CENPS (centromere protein S)
- CGREF1 (cell growth regulator with EF-hand domain 1)
- CHKA (choline kinase alpha)
- CIB2 (calcium and integrin binding family member 2)
- CLDN7 (claudin 7)
- CNPPD1 (cyclin Pas1/PHO80 domain containing 1)
- CNTNAP1 (contactin associated protein 1)
- COPE (coat protein complex I subunit epsilon)
- CPNE6 (copine 6)
- CREB3L1 (cAMP responsive element binding protein 3 like 1)
- CSNK1A1 (casein kinase 1 alpha 1)
- CSPG4 (chondroitin sulfate proteoglycan 4)
- CYP17A1 (cytochrome P450 family 17 subfamily A member 1)
- DHRS7B (dehydrogenase/reductase 7B)
- DLEC1 (DLEC1 cilia and flagella associated protein)
- EHMT1 (euchromatic histone lysine methyltransferase 1)
- EPS15 (epidermal growth factor receptor pathway substrate 15)
- ERBB3 (erb-b2 receptor tyrosine kinase 3)
- ERG (ETS transcription factor ERG)
- ESRRA (estrogen related receptor alpha)
- ESS2 (ess-2 spliceosome associated protein)
- ETV5 (ETS variant transcription factor 5)
- EXT2 (exostosin glycosyltransferase 2)
- FAM163A (family with sequence similarity 163 member A)
- FDPS (farnesyl diphosphate synthase)
- GNB5 (G protein subunit beta 5)
- GOLGB1 (golgin B1)
- H3C11 (H3 clustered histone 11)
- HADHB (hydroxyacyl-CoA dehydrogenase trifunctional multienzyme complex subunit beta)
- HEBP1 (heme binding protein 1)
- HFE (homeostatic iron regulator)
- IFNA2 (interferon alpha 2)
- KCNJ5 (potassium inwardly rectifying channel subfamily J member 5)
- LST1 (leukocyte specific transcript 1)
- MACROH2A2 (macroH2A.2 histone)
- NOLC1 (nucleolar and coiled-body phosphoprotein 1)
- NR5A2 (nuclear receptor subfamily 5 group A member 2)
- NTRK2 (neurotrophic receptor tyrosine kinase 2)
- NUP133 (nucleoporin 133)
- NXT1 (nuclear transport factor 2 like export factor 1)
- PAPPA2 (pappalysin 2)
- QTMAN (queuosine-tRNA mannosyltransferase)
- RRN3 (RNA polymerase I transcription factor RRN3)
- SMC4 (structural maintenance of chromosomes 4)
- TACC2 (transforming acidic coiled-coil containing protein 2)
- TFDP1 (transcription factor Dp-1)
- TMEM267 (transmembrane protein 267)
- TOP2A (DNA topoisomerase II alpha)
- UTP25 (UTP25 small subunit processome component)
- ZNF287 (zinc finger protein 287)
- ZSCAN16 (zinc finger and SCAN domain containing 16)
- ZYX (zyxin)
